Organism: Homo sapiens
Source: Enrichr library SysMyo Muscle Gene Sets
Set type: genes differentially expressed in disease samples or models against controls
Resource: http://sys-myo.rhcloud.com/

Down-regulated or lower (17):
ASB12 TRIM7 ZNF76 CUL5 FAAH IFRD2 CACNA1S TRIP10 CLCN1 SYPL1 DYRK1B CECR2 RNF126 RAD23A JPH2 CENPV RXRA

Gene set: MGS540 Human mixed muscles inclusion body myositis v normal GSE39454
Study: GSE39454
